JMJD4
Homo sapiens, Harmonizome dataset CM4AI KOLF21J CRISPRi Gene Perturbation Atlas

jumonji domain containing 4.  (NCBI Entrez Gene Database, 65094)

Set type: gene perturbation
Association: gene-gene perturbation associations by differential expression of gene A following perturbation of gene B
Measurement: gene expression by RNA-seq

Increased expression (237):
EXOC3L1, CYP2D6, LTB4R2, TRPC7, ARGFX, CYTIP, ANKRD2, AIFM3, VCX3A, C20orf144, GSC, SLC28A2, IL40, ALDOB, FGFBP1, IRF2-DT, CRYGA, LOC112694756, NPPA, LRRC61, GOLGA8R, FETUB, ADGRE3, KCNJ5, SLC26A9,
MS4A4E, UCP1, MUC5B, CELA3B, OR2AG1, EPPIN, PCDHB6, CD1D, PCDHB8, HES5, PGBDF, IGFL2, CDH5, GDNF, MS4A15, SLC28A3, PPP1R3G, MMP26, UBE2NL, HMX1, MYL4, HES2, SIGLEC5, C3orf22, XCL1,
MYO1G, RSPO3, SLC30A4, TNFSF10, MFAP5, TGFB3, C11orf86, LEP, SPATA31H1, GBP6, ZNF726, CLDN16, DRC5, TBC1D3B, COMMD3, MIOX, OR52E4, ARMCX5-GPRASP2, SEPTIN14, PNMA8B, CIMIP7, TEX53, LINC02268, LRRC8C-DT, REELD1,
PNMA8C, CALHM5, ALPG, H3-5, GATA6, TARM1, PTPRQ, RPS14, KLHL33, PCDHA2, HHEX, NTRK1, LURAP1L, CD96, FGF21, C5orf52, IRF7, ATP2B3, CCR3, CDK5R2, C1QTNF8, SH3TC1, MSX2, CD79A, AXDND1,
EDAR, UCN, BTBD19, ADAM2, KRT15, DMRT1, TOPAZ1, NTSR2, CD27, OTC, SH2D1B, ACKR2, C5AR2, EPO, POTEF, RNF224, DCT, VCAM1, GLT6D1, MLC1, AGAP2, STAB1, SLC6A12, CPA3, BPIFB2,
MKRN3, NANOG, CHI3L1, P2RX6, CHRNA1, S100A14, UTS2B, C18orf63, PRR35, FNDC9, GAL3ST2, CRYBB3, AMN, RERGL, WFDC10A, GCM2, CLEC18A, PLA2G1B, PMP2, PLA2G5, EOMES, MSANTD1, IRX5, TAS2R46, NPY2R,
OR6B1, ICAM2, SIDT1, NLRP9, ST18, VPREB3, ITPKA, ASAH2, NKX6-1, FKBP1C, WDFY4, ZC2HC1B, DMRTC1, MEIS1, ANKRD30B, SLC34A1, GBX1, IL17F, SLC9A2, ABTB1, ZAN, SEC13, CDH24, PTCH1, PARP4,
CFLAR, GNPTAB, SOX21, MESP2, PNPLA5, INKA1, AZIN1, OTOA, TEKTIP1, IL23A, NXF1, CYP2E1, LHFPL1, OR2AT4, ITK, TREH, SLC35F5, RSPRY1, DYNLT2B, SPX, TGFB2, ATP5MC1, SDHD, H2BC7, SETBP1,
CPSF2, MMGT1, GNL1, CTTNBP2, YWHAQ, RPS19, ZMIZ1, VGF, REEP5, RPA2, AGPAT3, USP48, CC2D1B, MTHFSD, ZBTB7C, MEOX2, ZNF236, RTL8B, SCN10A, TENT2, MYT1, TMEM37, RASSF6, SPATA33, UBE2M,
AGO3, RLF, CLSTN2, MED19, HABP4, UBE2Z, KLHL13, YY1, RPL37A, NEK5, SEPTIN6, H4C3

Decreased expression (99):
NME5, TAS2R4, ST3GAL2, DLK1, HCN2, VSIG10L, H2AC4, MRAP, UBE2V2, ABCA13, PAPOLB, ADAM20, PLN, RDH16, PABPC1L2B, CCR9, SCIMP, ATP8B3, TMPRSS11D, CCDC17, VSTM2A, CPED1, TLDC2, SIM1, UBXN10,
RIBC1, ECM1, GOLGA6L7, IDI2, HCRT, LMOD3, SEZ6L, GPR149, GFI1B, BRD8, MEF2A, NAT1, TLCD3A, ENPP2, DUSP11, PM20D1, FKBP3, SLC4A9, PTGFRN, SLC22A1, IVNS1ABP, ARID4A, ZEB1, DNAJB11, ARHGEF25,
PI4K2B, CFAP92, SOX10, ENTPD5, AMMECR1L, BACH2, PRRC1, DNAAF8, KCNMA1, SLC7A2, SERGEF, ZNF135, C20orf203, TERF2IP, LGALS3BP, LAMTOR2, DHRS2, MAPK15, SLC16A8, ORC1, SLC8B1, MTSS1, PFDN1, PPP1R11, PANO1,
C17orf113, TCF3, FAM111A, ZBTB39, ZFP42, KIF25, RHOT2, CCT7, NTAN1, COX18, TPRN, PTPRS, PDK1, CACHD1, AURKA, RNASEH2B, TRAF3IP2, SNAP47, DDAH1, GMEB1, MAP3K4, SCFD1, CCNJL, EFNB2
